BRD-K31554491
Homo sapiens, Harmonizome dataset LINCS L1000 CMAP Chemical Perturbation Consensus Signatures

Set type: small molecule perturbation
Association: gene-small molecule associations by differential expression of gene following small molecule perturbation
Measurement: gene expression by L1000 assay

Increased expression (232):
RPL21, HECA, CDC37L1, GARS1, MAD2L1BP, GREB1, SLC9A6, CNOT1, ING1, ZBTB39, TRIM33, PPP1R1A, MARF1, MTM1, GCC1, USP6NL, FOXJ2, AGO4, KDM7A, PIP4K2C, EFNA1, RNF6, CEP55, CEP76, TMEM127,
STK38, TUT7, FOXO1, TAX1BP1, CHCHD7, ATF7IP2, GAN, RPS18, SLC6A16, MYOM2, ZNF165, LRPAP1, RPS23, RASAL2, CHAF1B, CYRIA, HEXIM1, CENPC, YY1AP1, HAUS6, MTMR3, HIC2, HGFAC, RPL23A, SNRK,
MTNAP1, KIAA0232, RPL41, HAND2, GPR137B, AGO2, ZFC3H1, FOXJ3, MAFB, ORC1, RAB22A, SPAG1, JADE3, HIVEP1, PRDM4, CTRL, ZNF106, SERINC5, CENPO, PLEKHM1, PBRM1, CCP110, ZC3H14, PI4K2A, NRBF2,
OSBPL2, TKTL1, NEMP1, FUCA1, KLHL18, AARS1, SETD2, RPL7A, PAIP2B, MICB, SYK, ZC3H13, RNF38, EEIG1, BTD, SLC7A8, KCNB1, DDX24, PDCD4, RYR2, CES1, HOXD11, BACH2, PINK1, BRAP,
RMND5A, AACS, ZDHHC7, ITCH, ATP6V1E1, CCT6B, KHDC4, MANF, WIPI2, CNOT4, DBF4, MARK3, SFMBT1, PRDX6, FGFR3, TMEM164, ADPGK, PSME4, RNF8, PDXDC1, ATAD2, CCNJ, QRICH1, EGR4, CRY2,
FASTKD5, YOD1, USP53, FANCI, POLR2B, MKRN1, FIP1L1, PPP4R3B, VCPIP1, ELANE, KIF5C, TMF1, RESF1, GALNT3, PPM1D, PGR, SLCO5A1, SOX3, ACTL8, TRIM26, GYG2, GDAP1L1, JAK2, BUD23, IP6K2,
BNIP2, CCDC186, BANP, RALGAPB, STIL, PFKFB3, ALDH4A1, TRPM4, MT1M, PROSER1, NSUN3, MKI67, PRKAR2A, EIF2AK2, RCOR1, MTMR4, PIAS1, LANCL2, DPF1, KDM2A, C6orf47, ICAM5, CPA1, EIF4EBP2, USP9X,
DAAM1, PIK3R3, RPGR, OGA, RBBP6, RPS15, ID4, DPYSL4, MYD88, GALR2, ZKSCAN5, ZNF8, ALOX12, HSD17B1, FAM168B, IQGAP1, MED9, FBLN1, SPAG11B, KLK12, CD6, PPM1A, WDR26, RLN1, CNNM4,
OR11A1, AOC2, PHF20L1, TRAIP, EIF5A2, KDM6A, FAAH, RAPGEF2, CAB39, DKFZP586I1420, TNNI3, ISG20, KIF23, VGF, TSPYL2, PSD, RNF103, CRELD2, HOXD13, BAHD1, SPATA2, SKIL, WIF1, IDS, RIPK1,
ZBTB14, TRIP4, SFRP4, SYNE2, GCC2, TSGA10, ISOC1

Decreased expression (251):
MRPL12, NPY6RP, MMP27, PLA2G4C, LINC00652, ATF6B, WSCD2, TRMT112, IGFBP7, LGALS1, MRPL9, FBXW10B, TMEM204, PCDH12, PFN1, PGLYRP4, NREP, COX10, DNAH2, FAM86C1P, BCKDHA, PYCARD, CXCR4, TNS2, TBC1D29P,
GATB, CNGB3, KCNC3, FOXI1, MRPL3, NTF3, CSN3, SARS2, HTR1F, GIMAP6, SCNN1G, FAM76A, NAA15, F2R, CCDC68, FADD, MRPS27, TFDP3, PEF1, NME1, NEUROD4, NXT1, DCHS2, VIM, KCNK3,
OGFOD3, RHBG, ACTR1B, TRIM31, UBA2, SCN10A, F2RL2, RPS6KA4, RBMS3, PRMT1, PTPRCAP, ASPSCR1, TEX13B, HPSE2, LATS1, DPYD, HTR5A, EXOSC5, AMELY, CDK6, TUBA4A, SLC2A4RG, MAB21L1, ATF7, MYF5,
FANCL, AKIP1, DMAC2, TSR3, B4GALT7, SH2D3C, MYL9, PLA2G3, WDR12, IFITM3, PCBD1, ARSJ, NABP2, METTL8, PSMB6, CTNNA3, FTSJ1, TRPM2, TMEM126B, TSEN2, ZDHHC24, KCNC4, CTSC, GNAT2, RGS5,
EYA4, OLFML2A, SNX17, MRPS34, LGALS13, CACNA2D1, PGLS, BCS1L, SNRPE, ATG10, ARL6IP4, HSPB6, FAM86B1, DAB1, ACTR3, LYRM4, PIP, DOCK6, UBE2NL, RRAGB, KCNJ3, ENDOD1, SNRPF, AKT2, ECE1,
TGFB1I1, OR52A1, F2RL3, U2AF2, WNT16, EHD2, GALNT7, TRPC3, CDK9, ZNF702P, GLB1L, GABRA1, HEMK2, DIPK2B, NHP2, KCNJ9, MTMR2, CACNB4, RFXANK, GRM6, MPG, PREX2, ACKR4, BCKDK, ARRB1,
COPS6, ADGRF5, EMID1, COA4, SLC28A1, COL4A1, CTDSP1, PPP4R1, TAF10, ARHGDIA, BANF1, TBX6, LOC100130331, CER1, TMEM131L, ULBP1, ITGA4, TBCB, TRIM3, ADGRA2, GADD45GIP1, ARMCX2, MGAT4B, CCDC90B, HES2,
DMBT1, DARS1, MPV17, FPGT, PARVB, ARPC1B, RAB38, MACROD1, GSTCD, GRPR, IFITM2, MRPS12, PPP1R14B, SEPTIN9, MRPL2, TP53, TRMT13, ABCB11, LSM12, EFR3B, S100A7, TRMT1, TTLL1, FAIM, PTP4A3,
HTR3B, CAD, TUB, DAPK2, STAB1, CCL21, NNMT, MAPRE3, CEP70, SIX2, SH2D4A, CST1, UQCC1, PSD4, MID2, TSPAN9, PCDHGA10, ATP5MC2, DDX60, C1orf105, PCBP4, ADGRE2, ANXA6, FAM193B, ERAP1,
VASP, CNTFR, CROCCP3, IFT46, ZP2, TPM4, SPATS2L, MMACHC, RAC3, FIBP, COL3A1, ANXA2, EDA2R, SNRPN, NDUFS8, CYC1, RNASEH2A, ICAM2, CDH16, LAMA4, VPS51, GRM1, RFTN1, WSB2, GOLIM4,
IRAK3
